Set: CPC006 HA1E 6H-temsirolimus [ci779]-10.0
Species: Homo sapiens
Database: Enrichr library LINCS L1000 Chem Pert
Set type: genes differentially expressed after treatment with a drug or compound
Resource: https://clue.io/

Up-regulated or higher (90):
AASS, ACSF2, ADAM23, ADCYAP1, ALDH3A2, ALG12, ALG8, ATXN2L, BCL2L10, C5, CAPRIN1, CCDC144A, CCDC30, CCL25, CCR9, CDH3, CEP72, CEP76, CHAC1, COLQ, COPS8, CPD, DICER1, DPT, ENDOU,
ERG, FSCN1, FZD1, GAPDH, GDI2, GYS1, HK1, HSD17B11, HUS1, IFI44L, IGHM, IMPG1, INVS, ITGA7, ITGB3, ITGB5, ITGB6, KAZN, KBTBD11, KHDRBS1, KHDRBS2, KNL1, LSM14A, MACO1, MARS1,
MNAT1, NCAPD2, NEUROG3, NFKBIB, NPEPL1, NPR1, NPRL3, NR2F6, PLS1, PNLIPRP2, PPFIBP2, PPP1R14B, PRDM16, PRPF18, PTK2B, PTMA, PTPN21, RFX1, RNF34, RPA1, RPA2, RPAIN, RPL28, RREB1, SERINC5,
SIGLEC8, SMNDC1, SOS2, SOX11, SPICE1, ST3GAL6, TAF1D, TBC1D1, TBC1D31, TCF20, TM2D3, UGCG, ZNF839, ZNF93, ZRSR2

Down-regulated or lower (44):
GGTLC2, LDAH, RALA, CD8B, DAXX, CCND3, SPTAN1, BCAT1, ESS2, BTC, CDC45, ADCY1, GABRA4, GLB1L, TRMT5, BZW1, CASKIN2, RXYLT1, ADGRB1, FRMD8, ARID5B, HADHA, ADH5, STAT5B, AKT2,
RPN1, BEX4, CCNC, BABAM2, SPAG7, EDEM3, CTNND1, CACNB1, NUP93, GPR88, CHI3L1, UBE2L6, CALCB, ATP6V1D, FGFR2, CPD, BAHD1, DYNLL1, LIPA
